Set: CPC019 A549 24H-vorinostat-10.0
Species: Homo sapiens
Database: Enrichr library LINCS L1000 Chem Pert
Set type: genes differentially expressed after treatment with a drug or compound
Resource: https://clue.io/

Up-regulated or higher (96):
ABCB6, ACAT2, AHCYL2, ANGEL2, AOX1, APBA1, APBB2, APLP1, ARHGAP28, ARHGAP33, ARHGAP35, ARSD, ATP6AP2, ATP6V0A1, ATP6V0A2, BBIP1, BCL7C, BEX4, BHMT2, C1QA, C1QB, C9ORF38, CA12, CA5BP1, CACNA1D,
CCKBR, CCNA1, CCNA2, CCND2, CDKN2A, CLCN7, CLDN18, COL1A1, COPS7B, COPS8, CRH, CS, CSAD, DSN1, DST, EDA, EI24, EMG1, ERBB3, ETV2, FAM182B, FBXO24, FGFR4, GALNT3, GDF10,
GHR, GSC2, HNRNPL, HUS1, IFI44L, IFT122, ITGA4, KCNH6, KLHL35, KRT23, LAP3, LSM14A, MAP3K4, MEIS3P1, NAXD, NBR1, NFIB, NOTCH1, NPM1, ODR4, P4HA2, PAGR1, PDE3B, PKP3, PLEKHM1,
PLPBP, PNP, PPP1R3D, PPP2R5D, PRKX, PRNP, PSG1, PTMA, RAD50, RASA1, SEPTIN6, SRCAP, TAF1A, TAF9B, TCP10L3, TCP11L1, TDRD3, THRA, TLL2, TRIM2, WWC2

Down-regulated or lower (134):
- AASDHPPT (aminoadipate-semialdehyde dehydrogenase-phosphopantetheinyl transferase)
- AASS (aminoadipate-semialdehyde synthase)
- ACTN4 (actinin alpha 4)
- ACTR2 (actin related protein 2)
- ACVR1 (activin A receptor type 1)
- ADCY2 (adenylate cyclase 2)
- ADGRE3 (adhesion G protein-coupled receptor E3)
- AGER (advanced glycosylation end-product specific receptor)
- AIMP2 (aminoacyl tRNA synthetase complex interacting multifunctional protein 2)
- ALMS1 (ALMS1 centrosome and basal body associated protein)
- ALX3 (ALX homeobox 3)
- AMACR (alpha-methylacyl-CoA racemase)
- ANK2 (ankyrin 2)
- ARAP2 (ArfGAP with RhoGAP domain, ankyrin repeat and PH domain 2)
- ARF1 (ARF GTPase 1)
- ARHGAP25 (Rho GTPase activating protein 25)
- ARHGAP33 (Rho GTPase activating protein 33)
- ARID1A (AT-rich interaction domain 1A)
- ARID5A (AT-rich interaction domain 5A)
- ARIH2 (ariadne RBR E3 ubiquitin protein ligase 2)
- ATF4 (activating transcription factor 4)
- ATP2A3 (ATPase sarcoplasmic/endoplasmic reticulum Ca2+ transporting 3)
- ATP6V1D (ATPase H+ transporting V1 subunit D)
- B3GALT1 (beta-1,3-galactosyltransferase 1)
- BCKDK (branched chain keto acid dehydrogenase kinase)
- BCLAF1 (BCL2 associated transcription factor 1)
- BCR (BCR activator of RhoGEF and GTPase)
- BHLHE40 (basic helix-loop-helix family member e40)
- BLCAP (BLCAP apoptosis inducing factor)
- BLK (BLK proto-oncogene, Src family tyrosine kinase)
- BMP6 (bone morphogenetic protein 6)
- CAND1 (cullin associated and neddylation dissociated 1)
- CAND2 (cullin associated and neddylation dissociated 2 (putative))
- CASKIN2 (CASK interacting protein 2)
- CASP10 (caspase 10)
- CCDC81 (coiled-coil domain containing 81)
- CCL5 (C-C motif chemokine ligand 5)
- CCNP (cyclin P)
- CD81 (CD81 molecule)
- CDHR1 (cadherin related family member 1)
- CDK5RAP3 (CDK5 regulatory subunit associated protein 3)
- CDV3 (CDV3 homolog)
- CENPM (centromere protein M)
- CHD3 (chromodomain helicase DNA binding protein 3)
- CHIC2 (cysteine rich hydrophobic domain 2)
- CHL1 (cell adhesion molecule L1 like)
- CHRNA4 (cholinergic receptor nicotinic alpha 4 subunit)
- CLDN7 (claudin 7)
- CLN3 (CLN3 lysosomal/endosomal transmembrane protein, battenin)
- COL10A1 (collagen type X alpha 1 chain)
- COL11A1 (collagen type XI alpha 1 chain)
- CRB1 (crumbs cell polarity complex component 1)
- CRY2 (cryptochrome circadian regulator 2)
- CRYBB1 (crystallin beta B1)
- CTNND1 (catenin delta 1)
- CYB561D2 (cytochrome b561 family member D2)
- CYP1A1 (cytochrome P450 family 1 subfamily A member 1)
- DAXX (death domain associated protein)
- DCAF7 (DDB1 and CUL4 associated factor 7)
- DCK (deoxycytidine kinase)
- DDX43 (DEAD-box helicase 43)
- DEGS1 (delta 4-desaturase, sphingolipid 1)
- DMAC2L (distal membrane arm assembly component 2 like)
- DOK2 (docking protein 2)
- DSP (desmoplakin)
- DUSP3 (dual specificity phosphatase 3)
- EHD1 (EH domain containing 1)
- EHMT1 (euchromatic histone lysine methyltransferase 1)
- EIF1AX (eukaryotic translation initiation factor 1A X-linked)
- EIF4G1 (eukaryotic translation initiation factor 4 gamma 1)
- ELF5 (E74 like ETS transcription factor 5)
- ELK4 (ETS transcription factor ELK4)
- EP300 (EP300 lysine acetyltransferase)
- EPRS1 (glutamyl-prolyl-tRNA synthetase 1)
- ERGIC3 (ERGIC and golgi 3)
- EYA2 (EYA transcriptional coactivator and phosphatase 2)
- FAIM (Fas apoptotic inhibitory molecule)
- FBXO11 (F-box protein 11)
- FLOT1 (flotillin 1)
- FOSL1 (FOS like 1, AP-1 transcription factor subunit)
- FOXF1 (forkhead box F1)
- FPGT (fucose-1-phosphate guanylyltransferase)
- FUBP1 (far upstream element binding protein 1)
- GABRR2 (gamma-aminobutyric acid type A receptor subunit rho2)
- GAPDH (glyceraldehyde-3-phosphate dehydrogenase)
- GDI2 (GDP dissociation inhibitor 2)
- GHITM (growth hormone inducible transmembrane protein)
- GMIP (GEM interacting protein)
- GNPDA1 (glucosamine-6-phosphate deaminase 1)
- GP2 (glycoprotein 2)
- GPAA1 (glycosylphosphatidylinositol anchor attachment 1)
- HAX1 (HCLS1 associated protein X-1)
- HBB (hemoglobin subunit beta)
- HLA-DMA (major histocompatibility complex, class II, DM alpha)
- ICA1 (islet cell autoantigen 1)
- IL1A (interleukin 1 alpha)
- JMJD6 (jumonji domain containing 6, arginine demethylase and lysine hydroxylase)
- LINC00574 (long independently transcribed non-coding RNA 574)
- LINC01565 (long independently transcribed non-coding RNA 1565)
- LPGAT1 (lysophosphatidylglycerol acyltransferase 1)
- MACF1 (microtubule actin crosslinking factor 1)
- MRPL19 (mitochondrial ribosomal protein L19)
- MTCL1 (microtubule crosslinking factor 1)
- MVB12B (multivesicular body subunit 12B)
- MYL9 (myosin light chain 9)
- NRIP3 (nuclear receptor interacting protein 3)
- NTRK2 (neurotrophic receptor tyrosine kinase 2)
- PIGB (phosphatidylinositol glycan anchor biosynthesis class B)
- PMAIP1 (phorbol-12-myristate-13-acetate-induced protein 1)
- POLG2 (DNA polymerase gamma 2, accessory subunit)
- POLR1HASP (POLR1H antisense, pseudogene)
- POP4 (POP4 ribonuclease P/MRP subunit)
- PPP2R5D (protein phosphatase 2 regulatory subunit B'delta)
- PUF60 (poly(U) binding splicing factor 60)
- RFX5 (regulatory factor X5)
- RITA1 (RBPJ interacting and tubulin associated 1)
- SGF29 (SAGA complex associated factor 29)
- SH3BP5 (SH3 domain binding protein 5)
- SHB (SH2 domain containing adaptor protein B)
- SKIC2 (SKI2 subunit of superkiller complex)
- SLC25A46 (solute carrier family 25 member 46)
- SMNDC1 (survival motor neuron domain containing 1)
- STAT5B (signal transducer and activator of transcription 5B)
- TIMM9 (translocase of inner mitochondrial membrane 9)
- TMEM258 (transmembrane protein 258)
- TOP2A (DNA topoisomerase II alpha)
- TP53BP1 (tumor protein p53 binding protein 1)
- UBE2L6 (ubiquitin conjugating enzyme E2 L6)
- USP14 (ubiquitin specific peptidase 14)
- VCAN (versican)
- VPS72 (vacuolar protein sorting 72 homolog)
- ZNF839 (zinc finger protein 839)
- ZPBP (zona pellucida binding protein)
- ZSCAN12 (zinc finger and SCAN domain containing 12)
